Organism: Homo sapiens
Source: Enrichr library LINCS L1000 Chem Pert
Set type: genes differentially expressed after treatment with a drug or compound
Resource: https://clue.io/

Up-regulated or higher (107):
BTG3, CD74, PRKCB, MCCC2, MXRA7, SLC39A8, THBS4, LYN, SMYD3, GGH, CCL20, CFB, IGFBP3, RARRES2, LTBP1, RNF128, GSTM3, ANKRD10, MATN2, ESR1, FCER1G, RBP4, BTG2, NEFL, THY1,
AGT, TGFB1, NELL2, H1-2, REEP5, CPE, ASPN, H2BC5, CLEC7A, ALB, TICAM1, TPD52, FOLR1, PGK1, IFRD2, ALDH5A1, TIMP3, TREM1, RBP1, AP3S1, PCBP2, DUSP2, HLA-DPB1, THBS1, ENPP1,
TM7SF2, GPNMB, AIF1, GUSBP3, IDS, MBP, TPP1, CYFIP2, CXCL8, LOX, COL6A1, ENO2, SYBU, ZNF91, IL10RA, DEFB1, SLC39A6, CTSS, NME4, SERPINF1, ATP2B1, ZBTB18, ERBB4, CLGN, SELENOP,
BHMT2, CKB, TYROBP, RORA, HSPA13, AQP9, STC1, MXRA5, FAM13A, DST, COL1A1, ASNS, PPBP, UQCR11, MDFIC, CCN2, LOC390940, AAMDC, ACKR3, ITGB7, PECAM1, COL11A1, FAM162A, C5AR1, PEG3,
CDKN1B, H2BC4, BACE2, GLUL, STEAP1, FLRT2, GPM6A

Down-regulated or lower (104):
KLK6, ASPM, IGFBP6, AQP3, PRC1, H2AX, SMC4, IGSF3, FXYD3, ERBB2, IGFBP4, HMGCS1, PLPP3, GAL, TTK, TPM1, CENPF, PTTG1, PRKCD, MSMB, SERPINB5, RAE1, GABRP, ATMIN, CCNB2,
HMMR, ARID4B, PUF60, CLTA, AKR1B10, CDC25B, ATG3, HPGD, MYBPC1, CRYBG1, CTBP2, CD200, CD58, ADGRG2, TOP2A, PLK1, GPRC5A, FZD7, NUSAP1, CEACAM5, MAL, FGFR2, KCNK1, MALL, PSMB8,
CKS2, AKR1C2, TUBB4B, CDH1, CBR3, KRT7, MGP, C2CD5, S100A7, NMI, KAZN, LAD1, TRIM29, U2AF1, MTUS1, HSPA1A, MELK, KLK5, LBR, KRT4, GATA3, DKK1, KRT17, DLGAP5, PSCA,
CENPA, S100P, RNPS1, APOD, FA2H, TLE4, RARRES1, EED, HOXB7, NNMT, TLE1, CDC20, UBE2S, PIK3C2B, KRT15, PCNA, TCF7L1, UBE2C, MMP7, AURKA, CCNA2, NEK2, KIF20A, S100A8, HOXC6,
CENPE, S100A6, TFAP2C, HSPA8

Set: LJP006 BT20 24H-CGP-60474-0.04
